Cell-essential genes in U-87MG ATCC
Homo sapiens, BioGRID ORCS

Genes with a Scaled Bayesian Factor (BF) greater than 0 were identified as fitness genes (hits) for this cell line in this CRISPR screen. The modified BAGEL analysis computed gene-level BFs by the sgRNAs by averaging them instead of summing them. A 5% FDR threshold was used.

Cells: U-87MG ATCC (Glioblastoma Cell Line)
Setup: Timecourse, 14 Days
Phenotype: cell proliferation
Library: Human CRISPR Library v.1.1 (CRISPRn, knockout, Cas9)
Format: Pool, negative selection
Genes scored: 17995
Analysis: BAGEL
Hit criterion: Score.1 (Bayes Factor) > 0.0
Study: Behan FM (2019), PMID 30971826

Hits (1296):
NPIPA5, POTEM, LCE1E, RPS15, RSL24D1, MED11, POLR1F, DDX54, RUVBL2, PES1, ISCU, PFDN6, NAT10, PRPF31, RPS12, CDC16, NSF, RRS1, EPRS1, WDR33, PSMB3, AARS1, PLK1, PSMB4, KIF23,
POLR3B, NOP16, MED30, U2AF1, CSE1L, VPS28, RPF2, RPL23, KIN, CDC7, RPS23, NUTF2, SPDL1, QARS1, CCND1, SARS1, POLR2E, LSM7, SMU1, CHEK1, LRR1, ERCC3, TOP2A, PSMA3, SPOUT1,
EIF3B, CDC27, SRSF3, NCAPG2, RPL36A, NUP133, EEF2, RPS15A, NSA2, CHMP2A, TOP3A, XAB2, UBL5, UBA52, SNRPF, SNRPE, SNRPD3, SNRPD1, SF3B5, SF3B3, SF1, RPS8, RPS7, RPS29, RPS28,
RPS27A, RPS20, RPS18, RPS14, RPL8, RPL7, RPL5, RPL38, RPL37A, RPL34, RPL32, RPL31, RPL30, RPL3, RPL27A, RPL26, RPL18A, RPL17, RPL15, RPL13, RPL12, RGPD6, RAN, PSMA2, POLR3A,
POLR2L, POLR2K, POLR2B, POLR2A, NOP58, NARS1, MED6, LSM5, H2BC15, H2BC7, FAM86B1, EEF1A1, CRNKL1, CDK1, BCL2L2-PABPN1, CTDP1, POLR2C, PUF60, MAK16, GPX4, GINS1, DDX56, ANAPC10, EIF1AX, PPWD1,
UFD1, SNU13, PRPF38A, PSMC2, POP5, LSM2, LSM3, SNRPG, SLU7, RPL36, RPS19, RPS4X, TBL3, TSR2, PHB1, POLR2F, NAPA, IMP3, EIF4A3, RPS11, SF3B6, WDR75, ERH, CPSF3, AURKB,
THOC2, CIAO3, EIF2B2, RPS3, DTL, RBX1, NOP56, RPS21, PSMB6, SNUPN, EFTUD2, SMC3, SBDS, VCP, PSMC1, POLD1, MCM7, WDR43, ALG1L1P, RPS5, FAU, LAS1L, PSMC3, HINFP, RPA3,
NUMA1, RPAP1, WDR18, MCM2, NUP85, PRPF4, PHF5A, COPB2, ORC6, IGBP1, RPL23A, ABCB7, RIOK1, SMC1A, DHX37, PAM16, SF3A3, BRIX1, CNOT3, EIF3F, ACTL6A, NUBP1, UBE2I, HSPA8, MAD2L1,
RPS10, SNRPA1, GTF2B, PRELID1, SNAPC3, LYRM4, TAF6, SNRPB, RTF2, HEATR1, MFAP1, COPS6, CIAO2B, PHB2, SART3, BIRC5, POLR1B, RBMX, EIF2B5, SPC25, SUPT16H, GRPEL1, MED17, NIFK, SPC24,
ECD, COPB1, RPL6, GINS4, SRSF2, PSMB5, ELAC2, EFL1, GTPBP4, CCT6A, PCNA, SRP54, PAFAH1B1, PPAN-P2RY11, PRIM1, RINT1, KIF11, CDT1, PSMA7, RPLP1, TICRR, PMPCB, KAT8, SAP30BP, WDR46,
MARS1, HSPA9, SSRP1, ALYREF, RANGAP1, RPL18, POLR1H, RPP38, TNPO3, DDB1, PSMA1, RRM1, NUF2, SCFD1, SPRTN, ACTR10, PRPF8, ALG1, MED20, BRF2, PAK1IP1, LSM4, USP39, SNRNP200, SNRPD2,
PSMD2, HNRNPL, VARS1, CCNK, DARS1, RPL35A, NAA50, TARDBP, CCNA2, MDN1, NAPG, GPN1, TUT1, SF3B4, MED28, RAD51, POLR2G, DIMT1, MED4, SRSF1, NPAT, PPAN, GTF2E2, RPS6, ISG20L2,
PRAMEF6, SEC61A1, RNF20, GNL3, CCT8, RPL24, PSMC6, EIF6, RACK1, CDK4, ALG11, PSMB7, RAD21, CCT3, AAMP, SRSF7, SKA1, RPA1, TSR1, ELOB, CDK9, CKAP5, COPS5, DDX47, USP36,
XRN2, USPL1, PSMB1, PRPF38B, EAPP, EXOSC6, WDR12, COPE, NVL, TOP1, DKC1, RSL1D1, BYSL, PCF11, SACM1L, XRCC6, CDC5L, POLR2H, RPL11, BUD31, POMP, PRC1, VPS25, ANAPC4, NEDD1,
KNL1, RPL4, RPLP0, INTS11, RBM17, POLR1C, ESPL1, EIF4E, RPL19, EIF2B4, TRMT112, DHX16, RPSA, RPL10A, UTP20, SUPT6H, PSMA6, INTS9, ARF4, POLR3F, ABT1, SNAPC4, DHDDS, TBC1D3F, ANAPC5,
GABPA, FBXO5, USP5, PSMD3, PELO, RIOK2, RPL21, YARS1, PPIL2, RPL14, COPA, HNRNPK, MYC, CFAP298, INTS4, EIF2B3, BRD4, SNW1, RNF113A, RPF1, AKIRIN2, GPS1, NUDT21, GRWD1, CTCF,
EIF3D, RPL7L1, SDE2, CPSF2, AQR, GPN2, LTV1, GINS3, DYNC1I2, H2AC14, CTR9, INTS2, SDAD1, SYMPK, HCFC1, RPS24, IMP4, PSMB2, RRP7A, POP1, TUBB, UTP18, H2BC9, PPP2R1A, GTF3C1,
NOL6, NCBP2, GBF1, MEPCE, CARS1, NCAPH2, ZNHIT2, RNGTT, FCF1, RPLP2, NUS1, RUVBL1, TRAPPC8, ZCCHC9, CDC45, NCBP1, GOLGA6A, EXOSC3, CDC42, HAUS6, PPP1R12A, BUD23, COPZ1, GNL3L, GINS2,
EIF3I, DBR1, H2BC4, EIF3CL, YBX1, SPCS2, U2AF2, PRPF19, DONSON, COPG1, SEC13, POLD3, NMD3, C19orf53, H3-4, THOC1, POLR3H, XRCC5, PSMA4, SNRNP70, BUD13, DDX10, RPS9, ANAPC2, SNRNP27,
RCL1, COPS8, INCENP, RRP1, PPP1CB, TAF7, ABCE1, EXOSC7, KPNB1, SPCS3, DMAP1, MYBBP1A, GPKOW, SFPQ, PSMD12, DDX49, RMP64, POLR2D, CLP1, RPL29, TFIP11, FBXW11, TONSL, CIAPIN1, HSPE1,
NOPCHAP1, UBTF, DHX15, ATR, RGPD2, SF3A2, MTOR, LARS1, FERMT2, RHEB, RPP14, EIF4A1, NEDD8, RCC1, COPS2, RPS2, SKA3, BUB3, PSMD6, RPL27, PDCD2, SRBD1, CCT7, MTBP, H2BC3,
PHAX, ANAPC1, HNRNPC, YJU2, NRF1, DCTN3, CDC123, PTPN11, FARSB, AATF, RMP24, CDC20, SAP18, RPA2, SMNDC1, PMPCA, CWC22, RPL13A, WDHD1, LSG1, TUBA1C, CCDC59, H2AB1, LUC7L3, AGAP6,
EIF3A, CHAF1A, RRN3, BCCIP, UTP11, HAUS4, PPP1CA, SNRNP35, RPL35, POLA2, NPLOC4, PLRG1, USP17L5, NUP160, WDR70, INTS7, POP7, KANSL2, POLR3C, SRPRA, RPS13, TAF1, MCM6, RBBP8, TCP1,
MCM10, ARCN1, MMS22L, WDR36, PWP2, TFDP1, NCAPG, SS18L2, CRCP, PSMD14, PSMA5, MRTO4, BRF1, TOPBP1, RAE1, CDK2, TAF1A, NRDE2, SMC4, PKMYT1, MED27, PSMD4, TXNL4A, MRPL34, UTP6,
KRTAP4-2, NOL7, ETF1, NOL9, TUBGCP4, TAF1B, MPHOSPH10, PGAM4, SEC61G, DAD1, FAM32A, DBF4, MASTL, POLR2I, RPL28, NGDN, EXOSC9, CLNS1A, MTREX, PSMD1, STX18, NOC2L, LSM6, HTATSF1, KRTAP9-4,
UBA1, NUCLEOLIN, TEX10, DNTTIP2, WDR3, CHERP, RASA4, PSMD13, MCM4, NAA38, CENPC, NAA15, CDC26, CEBPZ, UTP25, ACTR2, MCM5, SKIC8, UXT, UBE2C, NIP7, SGO1, KRR1, PSMD7, ISY1,
PSMG4, BOP1, UBE2D3, JUN, RPAP2, ATP5MG, MED9, HYPK, TMA16, DCTN2, H3C15, LTO1, EIF5, ZNG1A, DCTN6, TGS1, PDCD7, CHAF1B, U2SURP, PPIL4, ERVW-1, GTF3A, CDCA5, NCAPD3, NOL12,
KRTAP4-11, SMC6, PWP1, ZPR1, MT1E, TERF1, ATP6V1A, CCNH, EXOSC8, PSMG3, GNL2, VPS4A, NOP53, DYNLRB1, SF3A1, H2AC16, DDX11, KARS1, CDC73, URB1, TUBB4B, DHX8, RBM25, DNAJA3, BNIP1,
NFYC, ZWINT, UFC1, ZNHIT6, URB2, LSM11, NUP155, EIF5B, THOC5, NHLRC2, PNO1, PRMT5, DDX27, HNRNPH1, WTAP, SNRPB2, GTF2E1, PFN1, MED21, PFDN2, GTF2H1, CDCA8, CDK11A, AFG2B, BANP,
SSU72, EBNA1BP2, TARS1, RFC4, RRP15, NUP214, ARIH1, RTF1, PABPN1, DDX23, AURKA, TIMM23, POLE, PTK2, DYNC1H1, LCE1F, CRKL, SMARCE1, TAF1C, FSAF1, RBBP6, ANLN, POLR1A, WBP11, EPCAM,
INTS12, BCAS2, MIS12, GRB2, NLE1, AHCTF1, DCTN5, DEFB4A, NOP14, CDC6, HIF1AN, SKA2, VHL, PPP1R11, NUBP2, SMARCB1, ZNF830, SBNO1, KRTAP5-6, USP37, SRRT, BACC1, TSG101, SLC7A6OS, PRKRA,
BMS1, SRFBP1, RPS16, DDX20, INTS5, GSPT1, SRP68, SNAPC1, PRP4K, DDX39A, TRIM49D1, UTP4, PLGLB2, MCM3AP, SRP9, LCE2A, MIS18BP1, SNAPC2, EXOSC2, POLR1E, NELFA, EXOSC4, PRPF6, TIMELESS, PCBP2,
ZMYND8, WDR77, GTF3C2, SF3B2, OGT, RRP9, MCM3, NOL11, KRT86, ZMAT2, POLE2, RHOQ, PCID2, FARSA, SRCAP, H2AC15, TAF2, NDC80, SMC5, POLA1, ORC1, TPX2, IPO11, DDX24, DDX59,
SOD1, TTK, POP4, H2BC11, EIF3E, METAP1, TIPARP, ZNF236, CCT5, SON, EXOSC5, CCDC86, MRGBP, CCNL1, DNAJC8, RNPC3, INTS1, URI1, PHGR1, HDAC3, GARS1, ANKLE2, TRRAP, PDPK1, ELOC,
RNF25, SRP19, CPSF6, WDR1, ANAPC15, TRNT1, COPS4, TUBA1B, RPL22L1, MED10, DDX41, NUP153, NKAP, PREB, UBB, POLD2, CLSPN, KANSL3, POTEJ, PRELID3B, UBR4, DUT, METAP2, TCOF1, NSL1,
EIF2S1, CRCT1, ASCC3, LIMS4, HAUS5, FNTA, ZNF593, ZNG1C, NOP10, ESS2, IFNL2, SLC39A7, DSN1, LCE2D, CUL3, TANGO6, DNAJC17, MET, ATP6V1B2, RPTOR, TAF12, SLBP, SEM1, INTS8, SPDYE1,
KANSL1, RBM39, VCX2, GMNN, ARL2, RPL10, GTF2H4, EIF3C, EIF5A, CCDC174, UBA5, ZFC3H1, H2BC8, NOP9, TBCD, ESF1, ATP6V1E1, ALG2, ILF3, RPP40, GPN3, SYF2, EIF2S2, NAA10, H2AC17,
RPL37, PNN, PABPC1, TUBGCP3, PDRG1, WDR82, 729574, RBMXL1, TIMM44, TAF10, RNMT, RBMX2, MED31, NACA, RPL22, RPAP3, PTTG1, POLR3E, GEMIN5, H2AC6, ZNF407, PRPF3, UTP14A, KDM5C, TBCC,
OPA1, KCMF1, ANAPC11, KRTAP5-1, GOSR2, MED18, PTMA, CDC37, CDC40, RTEL1, KIF4A, NELFB, SNRPC, ATP5MF, MCRS1, SNAPC5, LCE1A, TAF1D, DDX55, UFL1, CSTF3, TRAPPC2, ZNF443, RPS19BP1, NUFIP1,
SENP6, PPP1R2, AVPR1A, TOMM40, CPSF1, EIF3G, NKAIN2, ATP2B1, LYRM7, C1QTNF9, KRTAP5-8, RAMAC, CENPW, ARL5A, TMEM183A, HMGA1, PSMG2, PELP1, TUBGCP6, ZNF492, CHMP4B, PRAMEF5, PPIA, UBE2M, ARPP19,
TRAPPC11, SMC2, DDX6, MRPL57, PRPF18, RFC3, WDR5, NUDCD3, LCE2C, PDS5A, OSBP, TAF8, ZNF335, RBM8A, NFYA, NHP2, LIG1, HAUS3, ACTR1A, NOLC1, KRTAP5-3, ELL, GGTLC2, EEF1B2, TINF2,
THOC3, KLF10, UTP15, ACTR3, CCT2, CHMP6, GJA1, TUBG2, DSCR4, RACGAP1, PRKRIP1, RBM42, PRR23D1, RFC2, PRPF40A, ELP4, GTF2A1, POLR1G, PPIE, ERCC2, NPHP3, MYH9, LCE2B, POLQ, ARPC4,
NBAS, HSPA5, ZNF705D, POLR1D, RNPS1, H3C8, MED12, H3C13, ZBTB11, MAGEA2, SFTPA1, MT1A, CPSF4, CEPT1, MAD2L1BP, TTC1, OLA1, PSMD11, DCLRE1B, ATP6V0D1, CENPN, CHCHD4, POTEI, BUB1B, OSBPL8,
EP400, BORA, LONP1, PSMG1, H3-3B, MDM2, NISCH, SETD1A, PRAMEF1, C6orf62, SVBP, CFLAR, TWF1, CA5A, UTP23, TIMM13, RABL2A, POM121C, THOC7, SUGP1, DHFR, NCAPH, GTF2F2, CCDC12, HNRNPA2B1,
TAF3, SSX3, DPH3, ACSL4, GNL1, ANKRD36, KRTAP21-1, ATP6V1C1, PLEKHM1, ZBTB35, DDX52, VCF2, THAP1, ALDOA, DIS3, CACTIN, NOL10, ALG10B, NOM1, ALG14, RABGGTA, HIKESHI, GEMIN8, ORC4, TCERG1,
GTF2A2, IK, GTF2IRD2, GLE1, ARPC2, CRIPTO, ELMO2, NPM1, KAT5, SGO2, H2BC13, ARHGAP11A, LAMTOR3, STRAP, SFSWAP, TTI2, BPTF, YAE1, KRTAP10-9, VMP1, EIF2S3, EWSR1, FAM216B, SLX4, SMARCA5,
EXTL3, ACTG1, GEMIN4, FDX2, LIMS3, RBM19, CHCHD3, CDC25B, AP1S2, GEN1, PISD, MZT1, PSTK, PRMT1, INO80, LIN9, DHFR2, SRRM1, PFDN1, SRF, PSMD8, EGLN1, SUGT1, NUP205, TRAPPC3,
AFG3L2, PRRT4, RPN1, ING3, SSX5, ZNF85, RSPH9, MRPS33, PAXBP1, QRICH1, UBE2S, DDOST, DMRTC2, NSMCE4A, KMT5B, PNISR, RFC5, RBM28, RRM2, CIAO1, BUB1, NXF2, PSMC4, ATP5PF, SKP1,
TXN, HAUS8, PPIAL4G, ZNHIT3, EGR2, CEP85, DYNLL1, DDX46, AFG2A, EEFSEC, RPAIN, HLA-DRB1, SRP72, AADAT, GAR1, KIF22, DDA1, RARS1, PZP, FANCM, TTF1, BTF3, WEE1, NFE2L3, PDCD5,
PMF1-BGLAP, HAUS7, PDAP1, NUDC, DNMT1, CMC2, MRPS31, CPD, UQCRQ, FOXM1, EIF1AY, ISY1-RAB43, MRPS14, NFS1, HMGCLL1, RAD1, ZNF285, SSX2, PRCC, H2AX, SRP14, CDK12, KRTAP4-8, USP8, NUP107,
GOLT1B, IPO9, FAM120A2P, ORC5, RRP36, PTBP1, CSNK2B, PKN2, DUXA, ZNF574, ELP3, MED29, PRAC1, TLK2, NOC3L, RBMS1, MRPL35, CUL2, CNOT7, LYRM2, CDC23, TRAPPC13, PPP1R8, SSX4, CDCA3,
FCGR1BP, CELSR2, TOMM22, ZNF730, USP7, PRAMEF11, TPI1, RAB1A, CDCA2, HASPIN, MCPH1, MED7, CFL1, BMP4, ZC3H13, WNT6, ATP5MGL, ACIN1, SLF2, HIGD2A, LDHA
